Organism: Rattus norvegicus
Source: Enrichr library DrugMatrix
Set type: genes differentially expressed in rat or human cells and tissues after a compound
Resource: https://ntp.niehs.nih.gov/drugmatrix/

Up-regulated or higher (294):
Acadl, Acadm, Acads, Acadvl, Acat1, Acox1, Acsl1, Acta2, Actn2, Adamts1, Adar, Agl, Agrn, Akr1b1, Akr1c14, Alas1, Ankfy1, Ankmy2, Anpep, Apol9a, Arhgap21, Arhgef12, Arhgef7, Arl6ip5, Armc8,
Ascc3, Atad1, Atf3, Atp13a1, Atp1b1, Atp2b1, Atp5f1a, Atp5f1d, Atp5mc3, Babam2, Bag3, Bckdhb, Bhlhe41, Brox, Bsg, Btg2, C1h19orf12, Canx, Casq2, Ccdc141, Ccl2, Ccnd2, Ccng1, Cdv3l1, Ciao2a,
Ckm, Clic2, Clic4, Cmpk2, Cmtr1, Cnp, Coa5, Cox14, Cox18, Cox7b, Cox8b, Cpd, Cpt1b, Cpt2, Crat, Cryab, Csrp3, Cstb, Cul3, Cxcl10, Cxcl9, Cycs, Decr1, Depp1, Dhrs7c,
Dio1, Dlc1, Dnpep, Dram2, Dsp, Egr1, Fam120a, Fam76a, Fitm2, Folr1, Fos, Fth1, Fundc1, G3bp2, Gbe1, Gbp2, Gclm, Gja1, Gmpr, Got2, Gspt1, Hadh, Hadhb, Helz2, Herpud1,
Hfe, Hhatl, Hopx, Hrc, Hspa5, Hspa8, Hspb6, Hspb7, Hspe1, Ifi35, Ifit1, Ifit2, Ifit3, Irf1, Irf7, Irf9, Irgm, Itgb1bp2, Ivd, Kgd4, Kmt2b, Lamb2, Ldb3, Ldhal1, Ldhb,
Lgals3bp, Lmod2, LOC100125365, LOC100910973, LOC120101643, Lrrc4b, Lsm14a, Luc7l2, Lynx1, Macrod1, Marchf6, Med1, Mob4, Morc3, Mpc1, Mrfap1, Mrpl30, Mrpl42, Mrps23, Mrps27, Mrps35, Mrps9, Mtch2, Mtus1, Mtx2,
Myadm, Mybpc3, Myh9, Myl3, Mylk3, Nap1l4, Ndrg4, Ndufa5, Ndufb11, Ndufb5, Ndufb8, Nedd4, Nexn, Nf1, Nfe2l1, Nisch, Nnt, Nptxr, Nqo1, Nr1d2, Oas1b, Oas1k, Oasl, Ola1, Pabir1,
Park7, Parp14, Parp9, Pcca, Pdia3, Pdk2, Pdlim1, Pdlim3, Pdp1, Per1, Perp, Pfkm, Pgk1, Pgm2, Phldb1, Phospho1, Plaat3, Plec, Pmpca, Pnpla2, Pnpt1, Ppargc1a, Ppp2cb, Prdx2, Prkar1a,
Psma2, Psma4, Psma5, Psmb10, Psmb9, Psme1, Psme2, Ptgds, Ptpa, Pts, Pyroxd2, Ramp2, Rbpms2, Rcan2, Rere, Retsat, RGD1309362, Rnf10, Rnf114, Rpl32, Rps17, Rps20, Rps6, Rrp7a, Rsad2,
S100a16, Samd9, Scp2, Sdcbp, Sdhb, Selenow, Serf2, Serping1, Shfl, Shisa5, Slc16a1, Slc25a20, Slc25a3, Slc25a30, Slc2a4, Slc35f5, Slc38a2, Slc4a1ap, Son, Xdh, Sp110, Spats2l, Spink8, Spop, Srsf11,
Srsf5, St3gal5, Stat1, Stat2, Suclg1, Synj2, Tap1, Tcea3, Tcf4, Tdrd7, Tle5, Tmem126a, Tmem65, Tnfsf12, Tnni3, Tns1, Tob2, Tor3a, Tpm1, Trak1, Trex1, Trim35, Trim5, Trim72, Tsc2,
Tsc22d1, Tspan12, Ttn, Txn1, Ube2l6, Ugp2, Upp1, Uqcc2, Uqcrc2, Uqcrh, Usp14, Usp18, Usp28, Vegfa, Vegfb, Vps29, Wars1, Xirp1, Ywhah

Down-regulated or lower (306):
Fhl2, Fbxw5, Crym, Adam15, Chtop, Bpgm, Alas2, Ybx3, Guk1, Atp5po, Dcph1, Rab11a, Pnp, Tomm22, Cd48, Gpihbp1, Usp47, Tmed7, Tcp1, Sec11a, Nrep, Flna, Smad5, Arf4, Rack1,
Tmcc2, Stard7, Sh3bgr, Mapk6, Gpx3, Rnase4, Anxa1, Ccdc80, Kank1, Rrad, Mxd4, Urod, Abi1, Igfbp3, Stmn1, Ghdc, Osbpl9, Isyna1, Rbm10, Txnip, Miga2, Ypel3, Rbbp7, Psmb7, Card19,
RGD1561181, Sumo3, Mmp2, Xpo7, Csrp1, Baat, Eef1g, Faap24, Sox18, Nlgn2, Cavin3, Pmp22, Gadd45a, Rpl39, Nomo1, S100a4, Dennd5a, Mgp, Mcrip2, Rpl12, Ppp2ca, Ibsp, Bzw2, Rock2, Nme1,
Sesn1, Tpt1, Cdkn2c, Clns1a, Trappc2l, Ctbp1, U2af1l4, Ntmt1, Copa, Tfg, Cidea, Cyb5a, Fbln5, Tacr1, Ldha, Col4a1, Ppfibp1, Pklr, Ddx27, Cfl1, Camta2, Ucp2, Col5a3, Eln, Tmpo,
Atp6v1f, Wbp1l, Shmt2, Ccl6, Rtn1, Sln, Wdr13, Rps11, Atp5f1c, Plat, RT1-Da, Ube2j2, Fgl2, Napa, Coq10a, Ppp1r3c, Dusp7, Ahdc1, Coq7, Chst10, Pcsk6, Fh, Prph, Copb2, Kdelr1,
Cog2, Bmal1, Bri3, Cox7a2l, Ccn3, Eif4g2, Nek7, Klc1, Uso1, Cbx6, Cisd1, Tcp11l2, Cnot2, Ppp1r14a, Anp32e, Usp5, Arl2bp, Gipc2, Plcg1, Calm3, Hmga2, Churc1, Palm2akap2, Ube2b, Ndufa10l1,
Hcfc1r1, Mfap5, Tjp1, Vps51, Tagln, Snx3, Fbxo9, Tgfb3, Rps8, Phb2, Mgat3, Csde1, Adora3, Tpm2, Slc25a4, Itm2c, Cd36, Id3, Nudt3, Me3, Psmd2, Akr1a1, Itpa, Wdr83os, Slain2,
Ehd2, Ankrd10, Zfp36l1, Anxa5, Npc2, Rpl6, Pde4b, Sparcl1, Vwf, Vim, Sorbs1, LOC690109, Rtl8a, Col4a5, Atp5pb, Banf1, Tmed9, Sert1, Araf, Nrbp1, Cox6a2, Egln1, Psma6, Sdhd, Dab2ip,
Atp5mc2, Klf9, Abi3bp, Cdc42, Ndufaf8, Scn7a, Tppp3, Plaa, Esam, Plekhf1, Septin4, Inpp5a, Selenop, Pccb, Calm2, Ccn2, Sorbs2, Tmem256, Sptbn1, Dstn, Septin2, Ltbp4, Alad, Pgam1, G0s2,
Dynll1, Acta1, Apoo, Ciapin1, Cdk19, C1qbp, Col6a3, C1h19orf81, Tgm2, Glul, Dapk1, Rps15, Gpcpd1, Gda, Cox5a, Prps1, Prr13, Timm21, Tubb5, Aoc3, Timm13, Tmem38a, Dhrs11, Efr3a, Ppp2r1b,
Pnrc1, Serpini2, Rpl29, Sub1, Psmb3, Acaa2, Rps3a, Popdc2, Lamtor1, Cxcl12, Hprt1, Cav1, Tprg1l, Pttg1ip, Cyp51, Doc2g, Htra1, Dcn, Snrpel1, Ciao2b, Lum, Mfge8, Postn, Tln2, Mrps7,
Gask1b, Gsta2, Sparc, Laptm4b, Pcolce, Tnni3k, Igfbp5, Zeb1, Fhl1, RT1-DMb, Tubb4b, Golga7, Inha, Tmem134, Tspan3, Rpl10, Hypk, Rmnd5a, Tuba1b, Atp5mc1, Clu, Fkbp1a, Gstp1, Apln, Col6a1,
Higd1b, Nid2, Tpm4, Cltc, Myh11, Sgcb

Gene list: Prednisone-68 mg/kg in CMC-Rat-Heart-1d
